KCNMA1
Homo sapiens, Harmonizome dataset LINCS L1000 CMAP CRISPR Knockout Consensus Signatures

potassium channel, calcium activated large conductance subfamily M alpha, member 1. MaxiK channels are large conductance, voltage and calcium-sensitive potassium channels which are fundamental to the control of smooth muscle tone and neuronal excitability. MaxiK channels can be formed by 2 subunits: the pore-forming alpha subunit, which is the product of this gene, and the modulatory beta subunit. Intracellular calcium regulates the physical association between the alpha and beta subunits. Alternatively spliced transcript variants encoding different isoforms have been identified. [provided by RefSeq, Jul 2008] (NCBI Entrez Gene Database, 3778)

Link: https://ncbi.nlm.nih.gov/gene/3778
Set type: gene perturbation
Association: gene-gene associations by differential expression of gene A following perturbation of gene B
Measurement: gene expression by L1000 assay

Increased expression (249):
KRT19, KRT7, HERPUD1, LTF, SLC38A1, AMIGO2, S100P, DHRS2, CKM, FTH1, AKR1C2, MB, S100A4, NEAT1, TNNC2, CCL20, SYNE3, HSPA1A, CTSH, LGR5, TTN, CD9, TNNT1, AKR1B1, LUM,
BMP4, TNFAIP2, GPNMB, RHOBTB3, RNF6, STXBP2, MAGEA3, NUAK1, MYL1, MLPH, LYN, NXN, SMAD7, ACTA1, TNNI2, TNNC1, PLAAT3, RTN2, KMT5B, EPHX1, KRT18, AKAP9, DKK1, SQSTM1, BIK,
CITED2, NAV3, CLGN, TPD52L1, PLK2, NUPR1, RHOB, GPX1, PPFIA1, TGM2, NADK, TMEM260, QPCT, CDC42EP3, EIF2AK3, INPP4B, KLHL41, H2BC12, AKR1C1, PDGFC, CYTH1, SLC2A6, SLC7A11, CRISP3, TARS1,
LCN2, CHKA, WTAP, CDC20, H2BC5, STK38, CHAC1, ASNS, TAX1BP3, MEST, PIEZO2, FIS1, CREB1, TYMS, SKIC2, GABRP, TIPARP, G0S2, ST18, MYBPC2, ORM1, AKR1C3, MOSPD1, NPTN, MPHOSPH10,
EYA2, MBOAT7, CDK8, SLCO4A1, RAP2A, MYL11, MYLIP, GALNT3, C21orf91, IFI30, PDE4A, PLPP2, ODC1, SLN, PDE4DIP, ABCB6, MYL2, ZDHHC6, MNAT1, STC2, STK26, VLDLR, RCHY1, MET, EMP3,
MICAL2, DDIT3, TXNRD1, PCP4, SRD5A1, CYP24A1, MYBPC1, VRK2, ZNF146, MAGEB2, FNDC3B, NPC2, OSR2, PSCA, SIX1, CCN3, S100A12, YBX3, INPP1, ANKRD12, NVL, TGFB1, FBLN1, ITSN2, COL16A1,
CDA, NFE2L2, NFE2, MITF, CAPG, BAG2, TMEM165, CHST2, SOD2, ZBTB38, HACD1, ACTC1, TES, ATP1B1, ENO3, PDXK, SLC38A2, MIR22HG, IGHMBP2, ZMYM2, MYH2, CSTB, MIS18BP1, PEG10, USP47,
OXSR1, CTH, MBL2, USP3, S100A8, INTS6, TPM1, PHLDA2, DBF4, CACNA1A, SNAI2, SLC16A6, PFKM, FADS3, CEBPA, MMP7, ACSL1, GLRX, NAMPT, ENC1, FKBP11, CHMP4A, TBL1X, DACT1, MLLT3,
PHACTR2, MYH3, PTK2B, EREG, CHST15, PLIN2, ATP2C1, ADIPOR2, SENP6, PPP1R14B, EPCAM, RRAGD, RABGAP1L, S100A11, NBL1, RXRA, SPANXD, CUX1, TLN1, PPP1R15A, WARS1, PSAP, ADAM9, ING3, TMEM158,
DLX5, CCNE1, TENT4A, SERPINB8, IER5, NCOA3, TRIB3, PPP4R3A, BTBD3, APOBEC3G, H1-2, MSMB, IRS2, AP5M1, FGG, H1-0, LYST, PRSS23, KRT8, SLC7A1, TNS3, CXCL3, SLC19A2, AP1M2

Decreased expression (250):
CXCL14, FCGBP, SELENOP, FGFR3, RAPGEF5, SPARC, SPARCL1, CXCL12, RGCC, AQP3, A2M, RGS5, DAXX, CD93, AQP1, PCK1, MAB21L2, HOPX, RTN1, SPRR1B, ANPEP, RNASE1, NRN1, CLIC5, CLCA1,
SRGN, LGALS4, PI3, GPA33, XPO7, PDCD4, LSM5, PLSCR4, DSG3, FABP1, PTPRN2, ZFP36L2, MARCKSL1, PTPRZ1, ACTA2, IGFBP2, MAP7, SELL, NES, ECI2, HOXC6, F2RL1, GAP43, STOM, STK17A,
RARRES1, OXA1L, MMP3, GIMAP4, KRT1, GIMAP6, RFNG, HMGCS1, ADAT1, CYTL1, TFF3, FAR2, S100B, VWF, HEPH, NFIB, EDNRB, CDH5, TFF1, XPNPEP1, DSG1, COL3A1, ADD3, SPRR1A, THBD,
ALDH5A1, H1-10, CD99, KLK10, TMEM204, DPYSL3, CCNF, PCYOX1L, MEN1, GPR171, TSPAN3, SPON1, RNASET2, NME4, B3GNT1, BBOX1, SERPINB4, APOLD1, ACAA2, SSBP2, S100A7, TUBB2B, HLA-DOB, PLA2G2A, SPRY4,
CCN2, RCAN1, HBB, PRR5L, PLVAP, FTO, NR3C2, SLA, RPS6KA2, PLAT, PCSK1N, CPE, S1PR1, CHPT1, CDH17, ATP10B, GALNT6, RNASE6, PNMA8A, SCRG1, CLTB, HOXB7, FKBP5, EDN3, PPP2R2B,
MUC2, SPRED2, GNAQ, MGP, SPINK4, PTHLH, PLK1, WDR7, KCTD12, CPNE1, GAL, STMN2, TYRP1, GBA3, IL2RG, NHS, REG1B, C7, DEFB1, SLC75A1, TSPAN7, ACTB, MTUS1, KRT6B, KLK7,
PLGRKT, CALML3, MYH11, ARHGAP15, CD320, TMT1A, SYBU, ETFB, ALDOB, ARHGDIB, AKR1B10, NTRK2, PCSK5, SLC12A2, EGLN3, ACTG2, CHRNA3, CAMLG, LYVE1, PRSS3, DCTN4, CFDP1, KRT2, TMEM47, TAF9B,
CETN2, ACE2, NLGN4X, LRRN3, GAA, DDX11, CD96, ACKR1, SORBS1, BAALC, TM4SF1, CDH2, LORICRIN, F2R, DCXR, COX4I1, IFI27, SPINK5, SERPINB3, PRPH, SPRR2B, RBBP4, CSPG5, SEMA3G, SCAND1,
CA2, SERPINB5, GAS1, ACAT2, TFDP1, KRT6A, DNASE1L3, DSC2, CLEC2B, ACSF2, CFI, LAMP3, FGFBP1, CXCL6, TUBB2A, MYLK, SLC4A4, BEX3, LIG1, RUBCNL, CALML4, PLPBP, ZG16, LRP4, PBK,
ADAMDEC1, GIPC2, UQCRC2, GRAMD1C, TNC, GUCY1B1, FBLN5, ARHGEF40, COL6A2, CEACAM5, NEBL, ARHGEF6, GIMAP5, ACLY, PXMP2, FABP5, LAPTM5, MRC2, APLNR, DOK5, PMP2, MS4A4A, LYZ, CDCA4, JAM2
